CDK10
Homo sapiens, Harmonizome dataset LINCS L1000 CMAP CRISPR Knockout Consensus Signatures

cyclin-dependent kinase 10. The protein encoded by this gene belongs to the CDK subfamily of the Ser/Thr protein kinase family. The CDK subfamily members are highly similar to the gene products of S. cerevisiae cdc28, and S. pombe cdc2, and are known to be essential for cell cycle progression. This kinase has been shown to play a role in cellular proliferation and its function is limited to cell cycle G2-M phase. Multiple transcript variants encoding different isoforms have been found for this gene. [provided by RefSeq, May 2009] (NCBI Entrez Gene Database, 8558)

Link: https://ncbi.nlm.nih.gov/gene/8558
Set type: gene perturbation
Association: gene-gene associations by differential expression of gene A following perturbation of gene B
Measurement: gene expression by L1000 assay

Increased expression (249):
TXNDC9, RPS4Y1, JCHAIN, GPNMB, CXCL14, TGFBI, RNASE1, DEGS1, ADIRF, CYP4B1, CD320, NNMT, PCP4, MGP, QPCT, TFPI2, CRYM, COMP, LSM5, COPS7A, PLN, AMIGO2, GNG11, ID1, MT1M,
IFI6, HAT1, ASPN, AKR1C3, GNAS, APOD, CEP15, AKR1C1, CRIP2, AKR1C2, VCAM1, HPGD, DNAJC15, PFDN4, UCHL1, COXFA4, BCAT2, SNAP25, IDH3B, SERPINF1, EPHX1, FBLN1, SMAD7, SEMA3C, SPOCK1,
PNOC, BAD, TMX4, PDLIM4, BCAP31, TGFB1I1, MZT2A, MYH11, LOC283683, SNRPG, CADM1, SST, OLFM4, FRZB, NBL1, PTMS, CENPB, IGFBP6, NEFH, MX1, TPSAB1, CHRDL1, NXN, EIF1AY, CACNA2D2,
ZMYM2, NSL1, CPB1, SNRPB, ADGRG6, RBCK1, TSPAN4, SKIC8, DCXR, CNIH4, LAMA5, CCNB2, CST3, IFI35, AMH, MAOA, TMED3, TSPYL5, MMP7, LMO3, DDRGK1, CYP1B1, HOXD1, PMF1, RABAC1,
PPIB, PQBP1, GSTP1, AGRN, KCNK3, SKIC2, ATG4B, RGS3, VKORC1, FASN, FST, PLAAT3, MDK, PCNA, ABHD14A, HACL2, HEXA, LGALS3BP, LTB, COL6A2, CSRP1, KRT7, SFXN3, CBR3, FAM162A,
ABCC4, BCHE, NENF, REG1A, FKBP1B, HGSNAT, LY6E, LAPTM4B, ISG15, EMC9, LGR5, PSME1, SLC3A1, SPINK1, THAP7, FKBP9, SLC25A1, SLC6A8, WDR13, FUT8, SCAND1, TECR, RBX1, MAGED1, CFB,
MT1F, THOC6, ELN, KRT20, SFTPD, RWDD1, IL1R1, POLR1D, CTSH, CD9, SEMA4C, MTG1, CEP57, PRUNE2, ADAMTS1, LAMP5, NPRL2, NDUFB8, FABP1, MT1G, ATP5F1E, RFX5, IRF7, LMOD1, ANXA4,
CHN2, ACP5, PSMF1, GAS6, NDUFB7, PGLS, ACKR1, NMU, INA, ARL2, MFAP2, PLXNA2, ARSL, COX7A2, TUBA1A, REG3A, NFE2L2, GGTLC1, TM4SF1, PRELP, PTK2, PUF60, RAPSN, SLCO3A1, SLIT1,
LDOC1, COX7B, RIPK4, DEFA5, PPP1R14B, SH3BGRL, HCFC1R1, AKAP8, ARG2, P3H2, PSMD2, ICAM2, CAVIN3, THYN1, APMAP, TFPT, SMTN, NINJ2, C1R, MLF2, HADHA, TRIB3, FABP6, NDUFB11, GUSB,
NXT1, AIP, FOXM1, CDS2, LSM2, LYPLA2, ASPSCR1, UTP14A, EOLA2, GGCT, TPI1, MFAP5, ZBTB16, NUDT1, MAZ, NAPA, GLS, SLC6A15, MB, EOLA1, GBA1LP, NDUFA9, RAB33A, SLC10A3

Decreased expression (249):
ADM, S100A9, CA2, VNN1, S100A8, XIC, PI3, ZKSCAN1, SOD2, TMEM176B, PALLD, NCK1, STC2, SLC1A3, MCL1, SERPINA1, CD14, DMTF1, OPHN1, GLUL, POSTN, GNAQ, COBL, CANX, SERPINB1,
EDEM3, SLC25A37, WEE1, NBPF10, IPO7, FRS2, MAGEA3, CRK, NMD3, CLDND1, EXOC5, TLR4, SERPINB4, TTN, SHTN1, SET, SERPINB3, TFF1, CLIP1, ABLIM1, CPD, GNA13, CAPRIN1, PTBP3, ATP6V1C1,
CHST15, IRS2, GATM, ASXL2, GPR37, DSP, ZMYND11, CAPN7, SELENOP, NNT, NCF2, PLXDC1, LTF, NAMPT, ADAM10, TCAF1, BAALC, IL1RN, ZNF83, GABRP, MDM2, ZBTB35, PDE4B, RASGRP1, CLDN7,
ELL2, ASAP1, COG7, DMXL2, RDX, KRT23, EREG, ZMAT3, PBX3, IKBKE, ADAMTS5, CSNK1A1, GUSBP3, MAGEA12, PJA2, SLC2A5, CA12, SRSF1, LCP2, HIPK3, SCGB2A2, RRAGD, KPNB1, AHCYL1, ANXA3,
C5AR1, CX3CR1, F2R, RHOBTB3, PMAIP1, MPO, S100P, NIPBL, PMP2, ZNF665, EIF5, THAP9-AS1, PXDN, COL15A1, HACD3, SERPINA5, PODXL, ACTR2, RANBP9, SCD5, F2RL1, RAB1A, SNAPC3, ENOPH1, CAST,
S100A7, RAB25, EMC2, SLC6A14, UBA6, TOMM20, KCNJ2, DLG1, PEG3, MYOF, MAP7, KLF4, IGF2BP3, PPP4R3A, NPIPB3, CDS1, AZIN1, FCN1, RTN2, MYB, CYBB, BEX1, FCGBP, NHERF1, MAP1LC3B,
HEATR1, ME2, CHI3L1, COG5, CTNNA1, MUC5B, BACH1, CTSS, ELANE, GATAD1, TARBP1, AKAP9, SLC7A11, CITED2, NEAT1, SERPINB8, KLF2, PPP2CB, KLF9, GRAMD2B, KPNA4, KYNU, MMP9, GCH1, DTNA,
CES3, AHNAK, SATB2, EHBP1, MATR3, SSX1, SAV1, VCAN, GLTP, ARHGEF6, PADI2, CLDN10, AZU1, KLF6, TSC22D2, HSPA4L, GPATCH8, EIF4B, ALDH5A1, APOBEC3A, GBP1, ATP6V1B2, PROM1, TFPI, WNT5A,
IL2RG, NCOA1, RC3H2, CD164, ABHD17B, NPM1, ITGB2, CCL14, RCHY1, RIDA, GALNT12, ALOX5AP, PURA, RMND1, PDZD2, PLS1, SLPI, CLCN3, OLR1, DDX21, ZNF106, PRKAR2B, CSTA, KCTD12, UBE2H,
WASL, RIN2, P2RX4, PSTPIP2, ADAM28, IL6ST, FNDC3B, MARCHF3, ARMCX3, DPY19L2P2, EGR1, MLLT10, EML4, RIOK3, OXSR1, RALBP1, WAC, ZNF281, TCF7L2, PTPRZ1, ATAD2, IPO5, SETD5, F3
